Organism: Homo sapiens
Source: Enrichr library LINCS L1000 Chem Pert
Set type: genes differentially expressed after treatment with a drug or compound
Resource: https://clue.io/

Up-regulated or higher (120):
AASS, ABCA4, ABCC6, ACVR1, ADCY2, ADRA1A, AKT1, ALDH9A1, ALG12, AMDHD2, APC2, APOBEC3B, ARHGAP19, ARHGAP22, ATN1, BCAR3, BET1, BIRC2, CAPRIN1, CBLL1, CCDC144A, CCKBR, CCL25, CCND1, CCND2,
CCR9, CD300A, CD40, CDKN2D, CEP76, CHN2, CHRDL1, CHUK, CNMD, COLGALT2, CPD, DBH, DBI, DBP, DICER1, DIPK2B, DSP, EIF3M, ELK4, EPM2A, ERAL1, EXOSC9, FLJ42627, FSD1, GADD45B,
GATA1, GHR, GNB5, GNL3L, GP6, GPATCH1, GRN, GTF2H3, GUF1, HTR5A, HUNK, HUS1, IDUA, IFT122, IGHM, IKZF1, INF2, ING1, INTS9, ITCH, ITGA2B, JAG2, JMJD7, JPT2, KCNJ12,
KCNJ3, KCNQ2, KDR, KIR2DS5, KNL1, LMO4, MAPRE3, MYO1F, NALF2, NKAPD1, NOTCH1, NPY, NQO2, OLFML2B, PAGR1, PAX4, PCNA, PDGFRA, PGM1, PLCE1, PLS1, POLR1C, PPP2R5D, PRPF18, PSMD4,
PTN, RELB, RFX5, RNASET2, SEC63, SLC27A3, TAF6, TALDO1, TANC2, TANK, TCP11L1, TDRD3, TFEB, TLCD3A, USP15, XK, ZNF821, ZNF83, ZWILCH, ZWINT

Down-regulated or lower (43):
- ACSBG1 (acyl-CoA synthetase bubblegum family member 1)
- AFF3 (ALF transcription elongation factor 3)
- AKR1C1 (aldo-keto reductase family 1 member C1)
- AKR1C3 (aldo-keto reductase family 1 member C3)
- ANXA11 (annexin A11)
- ARFRP1 (ARF related protein 1)
- ARL4C (ARF like GTPase 4C)
- ATF7IP (activating transcription factor 7 interacting protein)
- BCAT1 (branched chain amino acid transaminase 1)
- BCL2 (BCL2 apoptosis regulator)
- BTC (betacellulin)
- C11orf71 (chromosome 11 open reading frame 71)
- CALM1 (calmodulin 1)
- CAPNS1 (calpain small subunit 1)
- CAPRIN1 (cell cycle associated protein 1)
- CASP6 (caspase 6)
- CBL (Cbl proto-oncogene)
- CD36 (CD36 molecule (CD36 blood group))
- CDH2 (cadherin 2)
- CIB2 (calcium and integrin binding family member 2)
- CLCA2 (chloride channel accessory 2)
- COL10A1 (collagen type X alpha 1 chain)
- CORO1A (coronin 1A)
- CYSLTR2 (cysteinyl leukotriene receptor 2)
- DRAM1 (DNA damage regulated autophagy modulator 1)
- EEF1G (eukaryotic translation elongation factor 1 gamma)
- ERG (ETS transcription factor ERG)
- ESS2 (ess-2 spliceosome associated protein)
- EVI5 (ecotropic viral integration site 5)
- GNA15 (G protein subunit alpha 15)
- GREM2 (gremlin 2, DAN family BMP antagonist)
- GULP1 (GULP PTB domain containing engulfment adaptor 1)
- GYG2 (glycogenin 2)
- HEG1 (heart development protein with EGF like domains 1)
- NOLC1 (nucleolar and coiled-body phosphoprotein 1)
- NRCAM (neuronal cell adhesion molecule)
- OPLAH (5-oxoprolinase, ATP-hydrolysing)
- PPIG (peptidylprolyl isomerase G)
- PVR (PVR cell adhesion molecule)
- PXN (paxillin)
- SCP2 (sterol carrier protein 2)
- WDR26 (WD repeat domain 26)
- YJU2 (YJU2 splicing factor homolog)

Gene set: CPC003 HCC515 24H-d 4476-10.0
